# TAAR9 knockdown 96h HT29

Organism: Homo sapiens
Source: Enrichr library L1000 Kinase and GPCR Perturbations
Set type: genes differentially expressed after knockdown, knockout, mutation or overexpression of the named gene
Resource: https://clue.io/

Up-regulated or higher (300):
AANAT ABCG5 ABHD6 AEN AGRP AMBRA1 AMN AOC4P APOL2 APOOL ARHGAP15 ARHGEF1 ARID4A ASTE1 ATN1 ATP5MC3 B3GALT5 BAK1 BBC3 BBOX1 BCS1L BMAL2 BORCS6 BPTF BRD7
BTN2A1 BTRC C11orf16 C6orf47 CABP5 CACNA1G CARM1 CBL CBLB CC2D1A CD2 CD40LG CD5 CDH18 CDH3 CDH6 CDK5RAP2 CDKAL1 CENPT CEP76 CFI CHRD CHRNA10 CLBA1 CLCN1
COLEC12 CPVL CRYBB2P1 CSF2RA CT62 CTSK CYP2C8 CYREN DNAJB12 DNAL4 DPH2 DSCC1 EBF2 EIF3M EIF4G1 EIPR1 ERI2 EXO1 FAM110D FAM76A FANCA FARS2 FBLN2 FBXO42 FMR1
FRAT1 FRS3 G6PC1 GAP43 GBX1 GEMIN2 GFER GFRA2 GGA1 GGTLC2 GNL3LP1 GP1BB GPER1 GPN3 GPR15 GPR162 GPSM2 GRM5 GSTA3 GSTZ1 GYS2 H2AC15 H2AC16 H4C2 HADHA
HFE HGC6.3 HLA-DRB6 HMGA1 HNF1B HNRNPH3 HOXA3 HOXA4 HOXD3 HRG HTR1A HUWE1 IBTK IGFALS IL22 IL37 IL5RA INPP5K INSIG1 IPO8 IQCK IQSEC3 IRF2BP1 IVNS1ABP KCNIP1
KCNIP2 KHDC4 KIF3B KIF5C KNOP1 KRT35 KRT38 KRT83 L2HGDH LAMA1 LARP4B LEP LIG3 LINC01558 LINC02249 LIPE LMF2 LOC339290 LOC399904 LPAR4 LRRC36 LRRC61 LSM2 LZTS1 LZTS3
MAK MAP1A MAP4 MAP4K1 MAP7D3 MEGF8 MINK1 MOK MPHOSPH6 MRPL35 MRPS10 MRPS18B MRTFA MSH2 MT1E MT1G MT1X MTF2 MTFR1 MTSS2 MYF5 N4BP3 NAA80 NCK1 NCKAP1
NDC1 NDUFAB1 NEIL1 NEMF NEUROD2 NIPAL2 NT5C NUDCD3 NUDT21 NUDT3 NUP42 OCLM OGFOD2 OMG ORC6 OSBPL7 PACSIN3 PAK3 PALB2 PASK PCDHB17P PCID2 PCNA PDE1B PEF1
PEX5 PHYHIP PIK3CG PKLR PLAAT2 PLEKHO2 PLSCR1 PNLIP POLE3 POLH POLR1C PRKD1 PRMT2IP PROZ PSMC5 PSME3IP1 PTBP1 PTCH2 QSER1 RALYL RFPL3 RGS7 RHPN1-AS1 RMI1 RNF126
RNF40 RNLS RPL18 RPL19 RPL22 RPL7 RPL9 RPS8 RRP1 S1PR1 SARDH SCN3A SEPTIN4 SERGEF SERPINA3 SHC3 SLA SLC20A2 SLC25A32 SLC35H1 SLC6A5 SLCO1B1 SMAD5-AS1 SNAP91 SNRNP70
SNU13 SORBS3 SPANXC SPN SPRED2 SSBP2 SSRP1 ST20 STOM STOML1 STRN SUB1 TACR1 TAGLN2 TBX4 TECR TFPT THAP11 THAP7 THRB TMEM212 TMPRSS15 TMT1A TNFRSF4 TNFRSF9
TNPO3 TNS4 TOP3A TPRKB TRMU TRPV5 TSC22D4 TXLNA UBFD1 UBXN2B ULBP1 VGLL1 VPS11 VPS41 VPS45 VSIG4 WARS2 WDTC1 WSCD2 ZFPL1 ZNF14 ZNF16 ZNF211 ZNF609 ZSCAN9

Down-regulated or lower (300):
CLUL1, ERN1, DNM2, NOTCH1, RITA1, PKM, RAB3GAP2, IGHG1, RINT1, IFNA2, OR1G1, PAQR5, N4BP2L2-IT2, CD6, PRR3, GP5, ZNF257, PIK3R3, VPS26C, KIAA1654, H3-4, TP53AIP1, KCNQ4, TNIP1, USP11,
TRRAP, SEC23B, GFOD3P, SCT, WTAP, RAB40C, ISCU, PTK6, PLXNB2, NPTXR, CDK14, HS3ST3B1, OCM2, SRPRA, ZBTB43, FLJ13224, EYA3, PDC, FLJ21369, GOLIM4, PLA2G2E, IKZF3, A4GALT, MFAP3L, SH2D1A,
GRIA4, PCDHA3, CDC20, ATXN3L, CRB1, IGHV5-78, CHRNA1, GPR173, SLC25A17, IFNAR2, INPP1, OR5I1, RELB, SCN11A, OTOF, RTF1, SFSWAP, CLIC4, SPTA1, SLC9A3, TPT1, GORASP2, SCLY, GTF2H1, SOX30,
GDF9, GPR45, FOXN3-AS2, TRAPPC3, SPMAP2, UBXN7, TSC22D3, AMOT, CDH1, MTF1, SMO, NCSTN, EDDM3A, TCAF1, TRPC5, PBOV1, TAS2R14, ABCC10, HTR1B, EEF1E1, MCHR1, SLC35D1, PLP2, GAPDH, TACC1,
ADRA1A, SH3BGR, MDH2, RPS10, ABO, RUNDC3A, BACE2, DTL, CLN5, POMZP3, OR7E19P, ZNF75D, TRIM26, CANT1, UFD1, IFNA1, TIMM9, DYNC1LI1, OPRM1, ATP6V0C, PCDHA5, SPATA6L, BAZ2A, ASIC4, GARNL3,
STK25, MAP2K4, LRIT1, ELP1, COL8A2, CALY, ASIC2, LOC400084, SKIC3, CA1, RAMP3, CHAT, PTPRJ, RPL13P5, CD3E, NLGN4Y, CNTLN, NEUROD1, FER1L4, MRPS18C, APOH, RPIA, EXOSC1, SLC35F6, SIAH1,
LCK, PYGO1, ELOA2, AMBN, NDOR1, ST3GAL4, PITX2, CRYBA2, KRTAP5-9, RPF1, HMHB1, TEF, CACNG5, RP2, RNH1, GSTM2, MYEF2, PANX1, MPL, KDM5A, SLC5A4, MUC5B, RPS6KA1, LGALS8, DLC1,
USP27X, ROR1, DYNLT1, HOXB8, ADAM19, TEX261, PANK4, IHH, IER3, OR1E1, NAA60, F2RL3, SOHLH2, HTR3B, PRB3, MAPKAPK2, SCUBE3, SMG7-AS1, FYCO1, TSPAN2, ONECUT1, SPACA1, INSL3, ZNF407, VDAC1,
PDE6G, POF1B, SPRING1, RPS13, COA1, MNAT1, SRY, TEC, RLBP1, RAB15, ZIM2, S100A10, VPS4B, FASTKD2, DOCK9, PTPN12, PRPSAP1, HNF1A, LINC00328, ZFY, GNGT1, PNMA2, PDE6B, MTHFR, CACNB3,
SP2, FRMD1, CYP2R1, APOL5, SUCO, DNM1, KIDINS220, FSTL4, SSR2, AKR1D1, COPA, GLRA1, EFNA2, PIAS3, MEPE, PPIA, TMPRSS2, ZSCAN32, ZNF440, DPY19L2P2, CPLX2, NSDHL, ROS1, MST1R, NSUN6,
CRYBA1, TEX28, RABAC1, PAQR4, MCC, PPP1R37, TAFAZZIN, TSPY1, IST1, HOXB9, HR44, GAD2, POLR2J, RHOBTB2, ZNF205-AS1, OAZ2, PHGDH, N4BP1, KRT24, GNAT3, ZNF814, MYO3A, FAM120C, ERAP1, GALNS,
PAX3, RPS28, SLC10A3, PARVA, EXPH5, NDST1, EIF4G2, ADH7, CLSTN1, GOLGB1, DGKE, EFCC1, PFDN6, ADGRL1, GRM1, CCR10, ITGB3, GMEB1, TGM1, RLF, PDYN, SEC31A, STX3, LAMB4, PPP1R12A
